# Anastrozole_NCI-H596

Organism: Homo sapiens
Source: Harmonizome dataset Tahoe Therapeutics Tahoe 100M Perturbation Atlas
Set type: drug perturbation
Association: gene-drug perturbation associations by differential expression of gene following drug perturbation
Measurement: gene expression by RNA-seq

Anastrozole perturbation in NCI-H596 cell line (Tahoe Therapeutics)

Increased expression (43):
- IGFBP5 (insulin like growth factor binding protein 5)
- EGFR (epidermal growth factor receptor)
- SERPINE2 (serpin family E member 2)
- UBE2H (ubiquitin conjugating enzyme E2 H)
- MAGI2 (membrane associated guanylate kinase, WW and PDZ domain containing 2)
- GPC6 (glypican 6)
- SMAD3 (SMAD family member 3)
- EHBP1 (EH domain binding protein 1)
- JMJD1C (jumonji domain containing 1C)
- LPP (LIM domain containing preferred translocation partner in lipoma)
- PLOD2 (procollagen-lysine,2-oxoglutarate 5-dioxygenase 2)
- HSP90B1 (heat shock protein 90 beta family member 1)
- KMT2E (lysine methyltransferase 2E (inactive))
- ERO1A (endoplasmic reticulum oxidoreductase 1 alpha)
- KMT2C (lysine methyltransferase 2C)
- ASPH (aspartate beta-hydroxylase)
- CD55 (CD55 molecule (Cromer blood group))
- ATXN1 (ataxin 1)
- PITPNC1 (phosphatidylinositol transfer protein cytoplasmic 1)
- PABPC1 (poly(A) binding protein cytoplasmic 1)
- HERC4 (HECT and RLD domain containing E3 ubiquitin protein ligase 4)
- RPS6 (ribosomal protein S6)
- CALD1 (caldesmon 1)
- AGAP1 (ArfGAP with GTPase domain, ankyrin repeat and PH domain 1)
- PTK2 (protein tyrosine kinase 2)
- AKAP12 (A-kinase anchoring protein 12)
- COL6A3 (collagen type VI alpha 3 chain)
- FNDC3B (fibronectin type III domain containing 3B)
- IMMP2L (inner mitochondrial membrane peptidase subunit 2)
- RPL12 (ribosomal protein L12)
- RPS12 (ribosomal protein S12)
- RPLP1 (ribosomal protein lateral stalk subunit P1)
- THSD4 (thrombospondin type 1 domain containing 4)
- GBE1 (1,4-alpha-glucan branching enzyme 1)
- ESYT2 (extended synaptotagmin 2)
- NFAT5 (nuclear factor of activated T cells 5)
- ITGA2 (integrin subunit alpha 2)
- P4HB (prolyl 4-hydroxylase subunit beta)
- PTMA (prothymosin alpha)
- FN1 (fibronectin 1)
- CD44 (CD44 molecule (IN blood group))
- LDHA (lactate dehydrogenase A)
- MYOF (myoferlin)

Decreased expression (36):
TRIO EXT1 NALF1 HMGA2 PSD3 WSB1 RABGEF1 HSPA5 TMSB10 CADM2 PDE10A PDE4D CDH13 GAPDH MAML3 STC1 DST MT2A LIMS1 CXCL8 VIM NDRG1 IGFBP3 EFNA5 DPP10
MMAB TPT1 MED13L RPS8 MYCBP2 PDE3A INHBA COL6A1 RPL23 SGIP1 SAMD4A
